Organism: Homo sapiens
Source: CM4AI KOLF21J CRISPRi Gene Perturbation Atlas, Harmonizome

Up-regulated genes (313):
CALR3, KLK3, INKA1, INSL3, KLHL35, ALG10B, SAMD8, TDRD12, IGF1, COL20A1, ALDH3B2, CCNB3, GC, PTGER4, GOLGA6C, TMEM156, CHRNA1, GOLGA6L4, PLN, LTC4S, SIDT1, TBC1D9, LRRC36, MAGEC3, TNFSF15,
IL16, ITPR3, NCF2, NECAB2, SPDYE17, TMEM236, KRT86, TAPBPL, TBX6, CYP27B1, RUSF1, COX7A1, SMTNL2, SCART1, PTPRS, MOV10L1, QRFP, TENT5D, ZNF346, KCNU1, JAG1, ADRA2A, ACE2, PCDH17, CNTN5,
UPP2, INHBA, ANAPC5, TYMP, FBL, ASB14, B3GNT4, NDP, DNAL1, MYEOV, GABRR1, DNAAF1, GRHL1, GRIN3B, DRD1, KMO, GALNT9, ASPA, COL15A1, XCL1, CADM3, COL24A1, LBH, LRRC66, NAGK,
NANOS3, HEY1, LOC114841035, NHERF4, UCP3, SUN3, GPR82, CLDN15, IFT46, ANKS4B, TRIL, PNOC, PRELID3B, IQCC, RSPO1, CRYZL2P-SEC16B, TMEM139, LDHAL6A, DPEP3, MMP15, GAPDHS, HSD11B1, BSND, SMPD3, DLX4,
PFKFB4, CHTF8, POTEI, LRRC32, THSD1, CYP7B1, PCDHGA11, NCKAP1, SCUBE1, BTNL9, DUSP28, CLTRN, SYT7, FCN3, CLIC2, GJA4, ATP2B3, LRRC15, DPF3, SLC5A11, CLSPN, NANOS2, CHST9, NPAP1, HERC2,
CDKN2A, EIF3CL, COL19A1, PAX7, EPHX4, SLC30A10, TNFRSF13B, ZNF492, AVIL, PPP1R3E, OSGIN1, REM2, MZB1, KLHL6, PABPC1L2A, INAVA, THTPA, ATOH8, SULT2B1, SMPDL3B, LMO4, SLC45A1, FAM50B, TNFRSF13C, PRR18,
CFAP299, LCN9, PDZRN4, GREM2, ANG, FNDC3B, TMEM52B, LOC124902694, H3-5, ERLN, ALOX5, FUT3, TUT7, GCC1, GH2, ATXN1L, B4GALNT2, PTPN7, TMBIM4, DISP2, RHOXF2, LHX1, ILDR2, VAMP2, ANKRD31,
ERVFRD-1, NME8, IL37, LTBP4, WBP2NL, PCDHGB4, PDCL2, PVALEF, ABCC11, A1CF, TENT5C, SHOX2, POU5F2, CD34, ANKRD61, SYT15, CIMIP4, EPB42, SMIM45, ALOX15, DLK2, ARID5B, SMARCD1, WIF1, MROH5,
SMOC1, RPA4, SPMAP1, ALOX12B, TICAM2, LMO2, PECAM1, NFIB, CCDC171, VTN, MLLT10, IL33, RP1L1, GPR62, DNAH12, ACP7, ARTN, HDAC5, TAS2R31, DNAJC5G, RPA3, ABO, PXDC1, LDHD, PLRG1,
PLXNA2, RUNX3, TBXA2R, GTF2A1L, ACTG2, ZBTB12, SRSF9, HPCAL4, CRLF1, CARD16, ERVW-1, RLIM, LRRC34, BORA, KLHL4, SPN, PSD4, PROZ, SCNN1D, NFAM1, FRMPD2, NFIX, MC5R, OR10AG1, COL8A2,
SCNN1B, FCRL5, SEMA6B, GABBR2, B4GALT5, ZC3H11D, PCDHGA12, TLR5, RNASEL, SLITRK4, ITGA10, TRPC7, VN1R1, SPMIP11, FILIP1L, EMILIN3, ZNF320, IL40, PRR35, ADRB3, CIITA, CISH, FGFR1OP2, BDH1, FAM78A,
CORO1C, ADAM22, METTL2A, CTAGE4, DBH, MANSC4, VWA3A, C9orf43, ST6GAL2, SYNCRIP, SPEM2, FOXJ2, COL6A5, ZYG11A, STAP1, ADAM21, LMX1A, HRH1, CGA, OR14A16, ALX3, ITIH4, CIMIP2B, ACTL10, FREM3,
ANPEP, SLC45A3, RELN, ADAMTSL4, CD33, C17orf78, BRDT, SCGN, DHX8, TMEM238L, FAM110D, ST6GALNAC2, EFNA1

Silenced gene: AHCTF1
